CPC013 A549 6H-BRD-K52678950-10.0
Homo sapiens, Enrichr library LINCS L1000 Chem Pert

Set type: genes differentially expressed after treatment with a drug or compound
Resource: https://clue.io/

Up-regulated or higher (77):
- ADGRB1 (adhesion G protein-coupled receptor B1)
- ADM (adrenomedullin)
- AGRN (agrin)
- AHNAK (AHNAK nucleoprotein)
- AKT3 (AKT serine/threonine kinase 3)
- AMZ2 (archaelysin family metallopeptidase 2)
- AOAH (acyloxyacyl hydrolase)
- AP3S2 (adaptor related protein complex 3 subunit sigma 2)
- APOC4 (apolipoprotein C4)
- ARHGAP22 (Rho GTPase activating protein 22)
- ARL3 (ARF like GTPase 3)
- ASGR2 (asialoglycoprotein receptor 2)
- ASS1 (argininosuccinate synthase 1)
- ATRN (attractin)
- BAHD1 (bromo adjacent homology domain containing 1)
- BIN1 (bridging integrator 1)
- BLNK (B cell linker)
- BLOC1S1 (biogenesis of lysosomal organelles complex 1 subunit 1)
- BRCA2 (BRCA2 DNA repair associated)
- BTBD7 (BTB domain containing 7)
- BTC (betacellulin)
- CAMK2A (calcium/calmodulin dependent protein kinase II alpha)
- CCHCR1 (coiled-coil alpha-helical rod protein 1)
- CD7 (CD7 molecule)
- CDH2 (cadherin 2)
- CDK10 (cyclin dependent kinase 10)
- CDKN1C (cyclin dependent kinase inhibitor 1C)
- CENPM (centromere protein M)
- CEP57 (centrosomal protein 57)
- CEP83 (centrosomal protein 83)
- CHD3 (chromodomain helicase DNA binding protein 3)
- CLDN18 (claudin 18)
- CLEC4M (C-type lectin domain family 4 member M)
- COL19A1 (collagen type XIX alpha 1 chain)
- CPM (carboxypeptidase M)
- CRYGB (crystallin gamma B)
- CRYGC (crystallin gamma C)
- CRYZL1 (crystallin zeta like 1)
- CTAGE11P (CTAGE family member 11, pseudogene)
- DENR (density regulated re-initiation and release factor)
- DHRS12 (dehydrogenase/reductase 12)
- DIP2A (DIP2 acetate--CoA ligase A)
- DOC2B (double C2 domain beta)
- DSP (desmoplakin)
- ECEL1 (endothelin converting enzyme like 1)
- EIF4E2 (eukaryotic translation initiation factor 4E family member 2)
- ELK4 (ETS transcription factor ELK4)
- ERAP1 (endoplasmic reticulum aminopeptidase 1)
- FANCI (FA complementation group I)
- FBXO5 (F-box protein 5)
- FGFR2 (fibroblast growth factor receptor 2)
- FOXG1 (forkhead box G1)
- FOXO4 (forkhead box O4)
- FXYD5 (FXYD domain containing ion transport regulator 5)
- GHRHR (growth hormone releasing hormone receptor)
- GNPDA1 (glucosamine-6-phosphate deaminase 1)
- GPATCH8 (G-patch domain containing 8)
- GPR37 (G protein-coupled receptor 37)
- GYS1 (glycogen synthase 1)
- HEMK1 (HemK methyltransferase 1, mitochondrial release factors N(5)-glutamine)
- HESX1 (HESX homeobox 1)
- HNRNPH2 (heterogeneous nuclear ribonucleoprotein H2)
- IKBKE (inhibitor of nuclear factor kappa B kinase subunit epsilon)
- IL13RA1 (interleukin 13 receptor subunit alpha 1)
- IPO13 (importin 13)
- KDELR2 (KDEL endoplasmic reticulum protein retention receptor 2)
- MAN2B1 (mannosidase alpha class 2B member 1)
- MTHFD2 (methylenetetrahydrofolate dehydrogenase (NADP+ dependent) 2, methenyltetrahydrofolate cyclohydrolase)
- MYBL2 (MYB proto-oncogene like 2)
- PCK2 (phosphoenolpyruvate carboxykinase 2, mitochondrial)
- PGRMC1 (progesterone receptor membrane component 1)
- RAB27A (RAB27A, member RAS oncogene family)
- RC3H2 (ring finger and CCCH-type domains 2)
- SBSPON (somatomedin B and thrombospondin type 1 domain containing)
- STK25 (serine/threonine kinase 25)
- TNFRSF4 (TNF receptor superfamily member 4)
- ZNF862 (zinc finger protein 862)

Down-regulated or lower (103):
EPB41L1, NRP2, SYTL2, NMT1, SEC61A2, INHBA, IFNA2, PTPN22, COX7B, MYO10, LMX1B, L1CAM, APMAP, HAVCR1, TMEM161A, NAP1L1, TES, IL16, APEH, NR0B2, CALU, DPF2, OR7C1, DTNA, OTOF,
LEF1, TM4SF1, NRP1, AOX1, BTN3A2, HUNK, IDH3B, RFPL2, EDEM1, ALDH3A2, SHTN1, LILRB3, FZD9, KDM4A, BNIP3, CASP1, PGRMC1, PPIA, NOX4, CTTN, MLN, PLXDC1, CRK, WFDC8, HNRNPA3,
PRR14, NPM1, ZWILCH, WSB2, RAB11FIP2, KLHL26, NPY, RENBP, SULT1E1, NR2E3, KDM6A, PGGT1B, KLHL9, ITCH, RPS16, OR2W1, CDC42, ITSN1, NPR2, IL12A, PTPRC, PSG1, ADK, BRD3OS, PKLR,
NEMP1, EXT1, P2RY2, NR4A3, IBTK, IMPDH1, PRKD3, CUL9, PTGES, ITIH4, LAG3, SYNRG, WDR7, LAMP2, MBNL1, INPP4A, HUS1, SNTB2, TAPBPL, NRXN2, MLNR, WNT7A, EDA2R, RRAGA, PPFIBP2,
MARS1, NQO2, TJP1
